Gene list: CRCGN008_HEPG2_24H:K14
Species: Homo sapiens
Database: Harmonizome dataset Carcinogenome Chemical Perturbation Carcinogenicity Signatures
Description: (2s)-2-amino-4-(2-aminophenyl)-4-oxobutanoic acid 10.09 um perturbation at 24 h in HEPG2 (Carcinogenome)
Set type: small molecule perturbation
Association: gene-small molecule perturbation associations by differential expression of gene following small molecule perturbation
Measurement: gene expression by L1000 assay

Increased expression (54):
- HOXA10 (homeobox A10)
- MOK (MOK protein kinase)
- CCL2 (C-C motif chemokine ligand 2)
- PPARG (peroxisome proliferator activated receptor gamma)
- JADE2 (jade family PHD finger 2)
- INPP4B (inositol polyphosphate-4-phosphatase type II B)
- E2F2 (E2F transcription factor 2)
- ARL4C (ARF like GTPase 4C)
- P4HTM (prolyl 4-hydroxylase, transmembrane)
- PRR15L (proline rich 15 like)
- HOXA10-HOXA9 (HOXA10-HOXA9 readthrough)
- HOXA11 (homeobox A11)
- NOSIP (nitric oxide synthase interacting protein)
- SH3D19 (SH3 domain containing 19)
- EGF (epidermal growth factor)
- HEBP1 (heme binding protein 1)
- PLSCR3 (phospholipid scramblase 3)
- LCN2 (lipocalin 2)
- SOCS2 (suppressor of cytokine signaling 2)
- DCUN1D4 (defective in cullin neddylation 1 domain containing 4)
- PIH1D1 (PIH1 domain containing 1)
- SCRIB (scribble planar cell polarity protein)
- MAEA (macrophage erythroblast attacher, E3 ubiquitin ligase)
- TBP (TATA-box binding protein)
- STAT3 (signal transducer and activator of transcription 3)
- PPIC (peptidylprolyl isomerase C)
- AZU1 (azurocidin 1)
- SIRT3 (sirtuin 3)
- CEBPD (CCAAT enhancer binding protein delta)
- FXYD2 (FXYD domain containing ion transport regulator 2)
- CETN3 (centrin 3)
- ECD (ecdysoneless cell cycle regulator)
- PSMB8 (proteasome 20S subunit beta 8)
- DNMT3A (DNA methyltransferase 3 alpha)
- EPHA3 (EPH receptor A3)
- SEMA3B (semaphorin 3B)
- CTRB1 (chymotrypsinogen B1)
- BCL7C (BAF chromatin remodeling complex subunit BCL7C)
- LPAR2 (lysophosphatidic acid receptor 2)
- NFATC4 (nuclear factor of activated T cells 4)
- HDAC3 (histone deacetylase 3)
- CTDP1 (CTD phosphatase 1)
- CYCS (cytochrome c, somatic)
- RRS1 (regulator of ribosome synthesis 1)
- ELANE (elastase, neutrophil expressed)
- WRN (WRN RecQ like helicase)
- INS (insulin)
- EPHB4 (EPH receptor B4)
- ZNF556 (zinc finger protein 556)
- TDP1 (tyrosyl-DNA phosphodiesterase 1)
- NUP93 (nucleoporin 93)
- TTC27 (tetratricopeptide repeat domain 27)
- SLC75A1 (solute carrier family 75 member 1)
- TXNL4B (thioredoxin like 4B)

Decreased expression (43):
- ZMIZ1 (zinc finger MIZ-type containing 1)
- HACD3 (3-hydroxyacyl-CoA dehydratase 3)
- HERPUD1 (homocysteine inducible ER protein with ubiquitin like domain 1)
- CDC20 (cell division cycle 20)
- MRPS2 (mitochondrial ribosomal protein S2)
- IARS2 (isoleucyl-tRNA synthetase 2, mitochondrial)
- SLC35F2 (solute carrier family 35 member F2)
- SLC7A5 (solute carrier family 7 member 5)
- CCDC86 (coiled-coil domain containing 86)
- TIMM9 (translocase of inner mitochondrial membrane 9)
- ARID5B (AT-rich interaction domain 5B)
- HLA-DMA (major histocompatibility complex, class II, DM alpha)
- MAPK13 (mitogen-activated protein kinase 13)
- TLCD3A (TLC domain containing 3A)
- TM9SF3 (transmembrane 9 superfamily member 3)
- GNAS (GNAS complex locus)
- CCNB1 (cyclin B1)
- ADGRB3 (adhesion G protein-coupled receptor B3)
- UBE2E1 (ubiquitin conjugating enzyme E2 E1)
- NLRP4 (NLR family pyrin domain containing 4)
- TCTN1 (tectonic family member 1)
- OXA1L (OXA1L mitochondrial inner membrane insertase)
- LSM5 (LSM5 homolog, U6 small nuclear RNA and mRNA degradation associated)
- NRIP1 (nuclear receptor interacting protein 1)
- RRP12 (ribosomal RNA processing 12 homolog)
- CTSZ (cathepsin Z)
- KCNJ2 (potassium inwardly rectifying channel subfamily J member 2)
- SLC6A1 (solute carrier family 6 member 1)
- PLXDC2 (plexin domain containing 2)
- ADAMTSL3 (ADAMTS like 3)
- FIS1 (fission, mitochondrial 1)
- RBM34 (RNA binding motif protein 34)
- ATF5 (activating transcription factor 5)
- GABRB1 (gamma-aminobutyric acid type A receptor subunit beta1)
- RABGAP1L (RAB GTPase activating protein 1 like)
- SRP9 (signal recognition particle 9)
- TKT (transketolase)
- MAP4K4 (mitogen-activated protein kinase kinase kinase kinase 4)
- FOS (Fos proto-oncogene, AP-1 transcription factor subunit)
- EPYC (epiphycan)
- CCL11 (C-C motif chemokine ligand 11)
- DNAJC3 (DnaJ heat shock protein family (Hsp40) member C3)
- CLEC7A (C-type lectin domain containing 7A)
